Gene set: BRD-A18328003_GDC-0980_HS578T_24_h_3.33_um
Species: Homo sapiens
Database: Harmonizome dataset LINCS L1000 CMAP Signatures of Differentially Expressed Genes for Small Molecules
Set type: small molecule perturbation
Association: gene-small molecule associations by differential expression of gene following small molecule perturbation
Measurement: gene expression by L1000 assay

Increased expression (74):
- 1060P11.3
- ADAMTS5 (ADAM metallopeptidase with thrombospondin type 1 motif 5)
- ADRB2 (adrenoceptor beta 2)
- ANGPTL2 (angiopoietin like 2)
- ANK3 (ankyrin 3)
- ANKRD36B (ankyrin repeat domain 36B)
- ANXA4 (annexin A4)
- ARG1 (arginase 1)
- ASPN (asporin)
- AXIN1 (axin 1)
- BCL11A (BCL11 transcription factor A)
- BEX3 (brain expressed X-linked 3)
- CIRBP (cold inducible RNA binding protein)
- CLEC3B (C-type lectin domain family 3 member B)
- CSNK2A2 (casein kinase 2 alpha 2)
- CTSK (cathepsin K)
- CYBRD1 (cytochrome b reductase 1)
- DARS1 (aspartyl-tRNA synthetase 1)
- DPP4 (dipeptidyl peptidase 4)
- EGR3 (early growth response 3)
- ENPP2 (ectonucleotide pyrophosphatase/phosphodiesterase 2)
- EREG (epiregulin)
- F2RL1 (F2R like trypsin receptor 1)
- FAM8A1 (family with sequence similarity 8 member A1)
- FNBP1 (formin binding protein 1)
- FOXO4 (forkhead box O4)
- HAL (histidine ammonia-lyase)
- HMGA2 (high mobility group AT-hook 2)
- HNMT (histamine N-methyltransferase)
- IGFBP1 (insulin like growth factor binding protein 1)
- IRS1 (insulin receptor substrate 1)
- IRS2 (insulin receptor substrate 2)
- ITPR3 (inositol 1,4,5-trisphosphate receptor type 3)
- ITPRID2 (ITPR interacting domain containing 2)
- JADE2 (jade family PHD finger 2)
- KLF4 (KLF transcription factor 4)
- KLHL21 (kelch like family member 21)
- LPAR1 (lysophosphatidic acid receptor 1)
- LPIN1 (lipin 1)
- LTBP1 (latent transforming growth factor beta binding protein 1)
- LXN (latexin)
- MAN2B1 (mannosidase alpha class 2B member 1)
- MAP4K4 (mitogen-activated protein kinase kinase kinase kinase 4)
- MAP7 (microtubule associated protein 7)
- MAST4 (microtubule associated serine/threonine kinase family member 4)
- MXRA7 (matrix remodeling associated 7)
- MYOF (myoferlin)
- NBPF10 (NBPF member 10)
- NOTCH2NLA (notch 2 N-terminal like A)
- NPY1R (neuropeptide Y receptor Y1)
- NT5E (5'-nucleotidase ecto)
- OPTN (optineurin)
- PDGFC (platelet derived growth factor C)
- PEG3 (paternally expressed 3)
- PERP (p53 apoptosis effector related to PMP22)
- PHIP (PHIP subunit of CUL4-Ring ligase complex)
- PRKAR2B (protein kinase cAMP-dependent type II regulatory subunit beta)
- PSD3 (pleckstrin and Sec7 domain containing 3)
- RHOF (ras homolog family member F, filopodia associated)
- RNF144A (ring finger protein 144A)
- SCUBE2 (signal peptide, CUB domain and EGF like domain containing 2)
- SELENOP (selenoprotein P)
- SH3YL1 (SH3 and SYLF domain containing 1)
- SNCA (synuclein alpha)
- SYNE3 (spectrin repeat containing nuclear envelope family member 3)
- TFF1 (trefoil factor 1)
- TGFBR3 (transforming growth factor beta receptor 3)
- TM4SF1 (transmembrane 4 L six family member 1)
- TRAK2 (trafficking kinesin protein 2)
- TSC22D1 (TSC22 domain family member 1)
- TYRP1 (tyrosinase related protein 1)
- VNN1 (vanin 1)
- ZBTB16 (zinc finger and BTB domain containing 16)
- ZSCAN18 (zinc finger and SCAN domain containing 18)

Decreased expression (66):
- AK4 (adenylate kinase 4)
- ALDH1A1 (aldehyde dehydrogenase 1 family member A1)
- ASNS (asparagine synthetase (glutamine-hydrolyzing))
- BCHE (butyrylcholinesterase)
- BNIP3 (BCL2 interacting protein 3)
- CAPZB (capping actin protein of muscle Z-line subunit beta)
- CD38 (CD38 molecule)
- CD93 (CD93 molecule)
- CDC25A (cell division cycle 25A)
- CDC42 (cell division cycle 42)
- CDH2 (cadherin 2)
- CFI (complement factor I)
- CNN3 (calponin 3)
- COTL1 (coactosin like F-actin binding protein 1)
- CTPS1 (CTP synthase 1)
- CTSZ (cathepsin Z)
- CYB5A (cytochrome b5 type A)
- CYP4B1 (cytochrome P450 family 4 subfamily B member 1)
- DDIT4 (DNA damage inducible transcript 4)
- DHCR24 (24-dehydrocholesterol reductase)
- EDEM1 (ER degradation enhancing alpha-mannosidase like protein 1)
- EGFL6 (EGF like domain multiple 6)
- EIF4EBP1 (eukaryotic translation initiation factor 4E binding protein 1)
- EIF5A (eukaryotic translation initiation factor 5A)
- FEN1 (flap structure-specific endonuclease 1)
- FILIP1L (filamin A interacting protein 1 like)
- FKBP14 (FKBP prolyl isomerase 14)
- FOLR1 (folate receptor alpha)
- GALE (UDP-galactose-4-epimerase)
- GBP1 (guanylate binding protein 1)
- GINS1 (GINS complex subunit 1)
- GSTT1 (glutathione S-transferase theta 1)
- HMGCS1 (3-hydroxy-3-methylglutaryl-CoA synthase 1)
- ICMT (isoprenylcysteine carboxyl methyltransferase)
- ID3 (inhibitor of DNA binding 3)
- LIMCH1 (LIM and calponin homology domains 1)
- MARS1 (methionyl-tRNA synthetase 1)
- MLEC (malectin)
- MLLT11 (MLLT11 transcription factor 7 cofactor)
- MYCBP (MYC binding protein)
- NME1 (NME/NM23 nucleoside diphosphate kinase 1)
- P4HA2 (prolyl 4-hydroxylase subunit alpha 2)
- PGK1 (phosphoglycerate kinase 1)
- PHGDH (phosphoglycerate dehydrogenase)
- PLAC8 (placenta associated 8)
- PLOD2 (procollagen-lysine,2-oxoglutarate 5-dioxygenase 2)
- PRMT1 (protein arginine methyltransferase 1)
- PSENEN (presenilin enhancer, gamma-secretase subunit)
- PYCR1 (pyrroline-5-carboxylate reductase 1)
- RFC2 (replication factor C subunit 2)
- SCGB1A1 (secretoglobin family 1A member 1)
- SFTPA2 (surfactant protein A2)
- SLC16A3 (solute carrier family 16 member 3)
- SLC7A1 (solute carrier family 7 member 1)
- SQLE (squalene epoxidase)
- STC2 (stanniocalcin 2)
- TAGLN (transgelin)
- TARS1 (threonyl-tRNA synthetase 1)
- TDO2 (tryptophan 2,3-dioxygenase)
- TFRC (transferrin receptor)
- TGFBI (transforming growth factor beta induced)
- TK1 (thymidine kinase 1)
- TP53 (tumor protein p53)
- TRIP13 (thyroid hormone receptor interactor 13)
- VEGFA (vascular endothelial growth factor A)
- WARS1 (tryptophanyl-tRNA synthetase 1)
